# BRD-K59317601_INK-128_HEPG2_24_h_0.04_um

Organism: Homo sapiens
Source: Harmonizome dataset LINCS L1000 CMAP Signatures of Differentially Expressed Genes for Small Molecules
Set type: small molecule perturbation
Association: gene-small molecule associations by differential expression of gene following small molecule perturbation
Measurement: gene expression by L1000 assay

Increased expression (81):
DUSP6, CLEC2B, GULP1, MTUS1, ITGB5, TPM1, APOD, ARHGAP29, IER3, ADGRF5, TSPAN4, TFPI, LPP, FILIP1L, CST1, CFH, NNMT, CCN1, RPS27L, NAV2, HOXB6, PDLIM5, IER2, GOLM1, ASPN,
NR4A2, CCN2, SOX9, IDS, IFI16, CP, ICAM1, LXN, LRP10, CAPN2, ANXA5, PHLDA2, DCN, SPRY2, PLS3, ZMYND8, MAFF, ZBTB16, IGF2BP3, MYO6, 1060P11.3, PLPP2, DEPP1, SKIC2, SERPINE1,
IL6ST, SQSTM1, PHLDA1, THBS1, GLRX, MT2A, SERPINA3, EGR1, MYOF, TM9SF3, PLAAT3, IGFBP1, PROS1, KRT18, NT5E, TGM2, FGFR1, MVP, ETV1, EPHA3, CST4, TGFBR2, FHL2, VCL, RND3,
LEF1, TXNIP, EGR3, TM4SF1, SLC67A1, INPP1

Decreased expression (88):
- ACTA1 (actin alpha 1, skeletal muscle)
- AKR1B10 (aldo-keto reductase family 1 member B10)
- AKR1C2 (aldo-keto reductase family 1 member C2)
- AKR1C3 (aldo-keto reductase family 1 member C3)
- ALDH3A1 (aldehyde dehydrogenase 3 family member A1)
- ALOX5 (arachidonate 5-lipoxygenase)
- AQP3 (aquaporin 3 (Gill blood group))
- ARPP19 (cAMP regulated phosphoprotein 19)
- BIRC5 (baculoviral IAP repeat containing 5)
- CA12 (carbonic anhydrase 12)
- CA2 (carbonic anhydrase 2)
- CCNA2 (cyclin A2)
- CCNE1 (cyclin E1)
- CDK1 (cyclin dependent kinase 1)
- CKAP4 (cytoskeleton associated protein 4)
- CLCA2 (chloride channel accessory 2)
- CLIC3 (CLIC family member 3)
- CRYAB (crystallin alpha B)
- CSTA (cystatin A)
- DACH1 (dachshund family transcription factor 1)
- DAPK1 (death associated protein kinase 1)
- ELP5 (elongator acetyltransferase complex subunit 5)
- FABP7 (fatty acid binding protein 7)
- FBN2 (fibrillin 2)
- FGFBP1 (fibroblast growth factor binding protein 1)
- FHL1 (four and a half LIM domains 1)
- GALNT3 (polypeptide N-acetylgalactosaminyltransferase 3)
- GINS1 (GINS complex subunit 1)
- GINS2 (GINS complex subunit 2)
- GPI (glucose-6-phosphate isomerase)
- GPM6B (glycoprotein M6B)
- GRWD1 (glutamate rich WD repeat containing 1)
- HBB (hemoglobin subunit beta)
- HMGCS1 (3-hydroxy-3-methylglutaryl-CoA synthase 1)
- HMOX1 (heme oxygenase 1)
- IGKC (immunoglobulin kappa constant)
- IGL (immunoglobulin lambda locus)
- IL1RN (interleukin 1 receptor antagonist)
- IMPA2 (inositol monophosphatase 2)
- KRT13 (keratin 13)
- KRT16 (keratin 16)
- KRT17 (keratin 17)
- KRT4 (keratin 4)
- KRT5 (keratin 5)
- KRT6A (keratin 6A)
- KRT6B (keratin 6B)
- LTF (lactotransferrin)
- LYZ (lysozyme)
- MAL (mal, T cell differentiation protein (MAL blood group))
- MB (myoglobin)
- MCAM (melanoma cell adhesion molecule)
- MREG (melanoregulin)
- NEB (nebulin)
- NEBL (nebulette)
- OPN3 (opsin 3)
- P3H2 (prolyl 3-hydroxylase 2)
- PHGDH (phosphoglycerate dehydrogenase)
- PI3 (peptidase inhibitor 3)
- PKP1 (plakophilin 1)
- POLR2I (RNA polymerase II subunit I)
- PPP1R3C (protein phosphatase 1 regulatory subunit 3C)
- RAD51C (RAD51 paralog C)
- RYR1 (ryanodine receptor 1)
- S100A7 (S100 calcium binding protein A7)
- S100A8 (S100 calcium binding protein A8)
- S100A9 (S100 calcium binding protein A9)
- S100P (S100 calcium binding protein P)
- SERPINA1 (serpin family A member 1)
- SERPINB2 (serpin family B member 2)
- SKP2 (S-phase kinase associated protein 2)
- SLC47A1 (solute carrier family 47 member 1)
- SLN (sarcolipin)
- SLPI (secretory leukocyte peptidase inhibitor)
- SPRR1A (small proline rich protein 1A)
- SPRR1B (small proline rich protein 1B)
- SPRR2B (small proline rich protein 2B)
- SPRR3 (small proline rich protein 3)
- TNIP1 (TNFAIP3 interacting protein 1)
- TNNT1 (troponin T1, slow skeletal type)
- TRIM16 (tripartite motif containing 16)
- TRIP13 (thyroid hormone receptor interactor 13)
- TSPYL5 (TSPY like 5)
- TTN (titin)
- TYROBP (transmembrane immune signaling adaptor TYROBP)
- UCP2 (uncoupling protein 2)
- VCAM1 (vascular cell adhesion molecule 1)
- WASF1 (WASP family member 1)
- WNT5A (Wnt family member 5A)
